Set: CPC008 HT29 6H-ncgc00185090-03-10.0
Species: Homo sapiens
Database: Enrichr library LINCS L1000 Chem Pert
Set type: genes differentially expressed after treatment with a drug or compound
Resource: https://clue.io/

Up-regulated or higher (21):
- ALDH2 (aldehyde dehydrogenase 2 family member)
- APOC4 (apolipoprotein C4)
- ASGR2 (asialoglycoprotein receptor 2)
- ASH1L (ASH1 like histone lysine methyltransferase)
- ATP11B (ATPase phospholipid transporting 11B (putative))
- C11orf71 (chromosome 11 open reading frame 71)
- CAV1 (caveolin 1)
- CCDC59 (coiled-coil domain containing 59)
- CCKBR (cholecystokinin B receptor)
- CCR1 (C-C motif chemokine receptor 1)
- CD1B (CD1b molecule)
- CDC45 (cell division cycle 45)
- CRHR1 (corticotropin releasing hormone receptor 1)
- DMAC2 (distal membrane arm assembly component 2)
- GNAI2 (G protein subunit alpha i2)
- GNG5 (G protein subunit gamma 5)
- PAGR1 (PAXIP1 associated glutamate rich protein 1)
- PHGDH (phosphoglycerate dehydrogenase)
- PLCB3 (phospholipase C beta 3)
- ZNF821 (zinc finger protein 821)
- ZNF862 (zinc finger protein 862)

Down-regulated or lower (27):
IPO9, KLRC3, ACTL7A, SSTR3, RFX5, ELAVL2, PSMG1, SMYD3, NOS3, ARID4B, PCLAF, NUSAP1, SMNDC1, HINT1, FBXO11, CTTN, FAM234B, NRIP3, TCERG1, DIP2C, LINC01565, PPP2R5D, AAGAB, GJA5, CDC42EP2,
KBTBD2, FAM149B1
